# LJP006 BT20 24H-PD-0325901-0.12

Organism: Homo sapiens
Source: Enrichr library LINCS L1000 Chem Pert
Set type: genes differentially expressed after treatment with a drug or compound
Resource: https://clue.io/

Up-regulated or higher (54):
SCPEP1, PSMB9, BCL11A, SH3BP5, ALOX5, REEP1, PPP1R3C, TRIM22, LAMP3, CLU, PTPRK, BEX4, SCRG1, RASSF2, CHI3L1, SPINK1, YPEL5, RGCC, LCN2, GSN, TCTA, BLNK, APOD, MECOM, SCD,
KRAS, FBLN1, PTN, RRAGD, TMT1A, PRKCD, WIF1, SEL1L3, MPZL2, HBB, DDX17, CFB, RAB5B, MVP, PSMB8, WIPI1, ATP2B4, NDRG1, HMOX1, SELENOP, LGALS3BP, ACKR3, DRAM1, PLAAT4, GLUL,
TCF4, CSTA, TSC22D3, ABHD4

Down-regulated or lower (44):
- ABCC3 (ATP binding cassette subfamily C member 3)
- ADORA2B (adenosine A2b receptor)
- AKAP12 (A-kinase anchoring protein 12)
- ALDH1A1 (aldehyde dehydrogenase 1 family member A1)
- AREG (amphiregulin)
- BTG3 (BTG anti-proliferation factor 3)
- CAPN2 (calpain 2)
- CCN1 (cellular communication network factor 1)
- CDC45 (cell division cycle 45)
- CTNNAL1 (catenin alpha like 1)
- CXCL8 (C-X-C motif chemokine ligand 8)
- DCBLD2 (discoidin, CUB and LCCL domain containing 2)
- DUSP4 (dual specificity phosphatase 4)
- EGR1 (early growth response 1)
- EGR3 (early growth response 3)
- F2RL1 (F2R like trypsin receptor 1)
- FOSL1 (FOS like 1, AP-1 transcription factor subunit)
- IER2 (immediate early response 2)
- IER3 (immediate early response 3)
- IGFBP4 (insulin like growth factor binding protein 4)
- KLK10 (kallikrein related peptidase 10)
- KRT81 (keratin 81)
- LIF (LIF interleukin 6 family cytokine)
- MAFF (MAF bZIP transcription factor F)
- MARCKSL1 (MARCKS like 1)
- MT1E (metallothionein 1E)
- MT1H (metallothionein 1H)
- MT1HL1 (metallothionein 1H like 1)
- MT1X (metallothionein 1X)
- MT2A (metallothionein 2A)
- NT5E (5'-nucleotidase ecto)
- NTS (neurotensin)
- PAWR (pro-apoptotic WT1 regulator)
- PDLIM5 (PDZ and LIM domain 5)
- PHLDA2 (pleckstrin homology like domain family A member 2)
- PLAUR (plasminogen activator, urokinase receptor)
- TFF1 (trefoil factor 1)
- TFPI2 (tissue factor pathway inhibitor 2)
- TIMM13 (translocase of inner mitochondrial membrane 13)
- TRAPPC3 (trafficking protein particle complex subunit 3)
- TSPAN4 (tetraspanin 4)
- TUBB2A (tubulin beta 2A class IIa)
- UBE2E3 (ubiquitin conjugating enzyme E2 E3)
- USP13 (ubiquitin specific peptidase 13)
